# polycystic ovary syndrome DOID-11612 human GSE48301 sample 558

Organism: Homo sapiens
Source: Enrichr library Disease Perturbations from GEO
Set type: genes differentially expressed in disease samples or models against controls
Resource: http://www.ncbi.nlm.nih.gov/geo/

Up-regulated or higher (108):
- ADPRM (ADP-ribose/CDP-alcohol diphosphatase, manganese dependent)
- AHCY (adenosylhomocysteinase)
- APOD (apolipoprotein D)
- ATF3 (activating transcription factor 3)
- ATP6AP2 (ATPase H+ transporting accessory protein 2)
- B3GALT1 (beta-1,3-galactosyltransferase 1)
- BTG2 (BTG anti-proliferation factor 2)
- C16orf95 (chromosome 16 open reading frame 95)
- CACNA1D (calcium voltage-gated channel subunit alpha1 D)
- CAMK2N1 (calcium/calmodulin dependent protein kinase II inhibitor 1)
- CCDC141 (coiled-coil domain containing 141)
- CCDC144CP (coiled-coil domain containing 144C, pseudogene)
- CCDC34 (coiled-coil domain containing 34)
- COA6 (cytochrome c oxidase assembly factor 6)
- CTBP1-DT (CTBP1 divergent transcript)
- DAPL1 (death associated protein like 1)
- DCP1B (decapping mRNA 1B)
- DGKE (diacylglycerol kinase epsilon)
- DLEU1 (deleted in lymphocytic leukemia 1)
- DMBT1 (deleted in malignant brain tumors 1)
- DNAI4 (dynein axonemal intermediate chain 4)
- EFCAB7 (EF-hand calcium binding domain 7)
- EGR1 (early growth response 1)
- ELOVL4 (ELOVL fatty acid elongase 4)
- EXPH5 (exophilin 5)
- FAM86C1P (family with sequence similarity 86 member C1, pseudogene)
- FBXO16 (F-box protein 16)
- FLJ43315 (asparagine synthetase pseudogene)
- GLI3 (GLI family zinc finger 3)
- GPM6B (glycoprotein M6B)
- GPR84 (G protein-coupled receptor 84)
- H1-6 (H1.6 linker histone, cluster member)
- H2BC12 (H2B clustered histone 12)
- HAUS2 (HAUS augmin like complex subunit 2)
- HSPA6 (heat shock protein family A (Hsp70) member 6)
- KIAA1143 (KIAA1143)
- KIF21A (kinesin family member 21A)
- KIF3B (kinesin family member 3B)
- LEO1 (LEO1 component of Paf1/RNA polymerase II complex)
- LEPROT (leptin receptor overlapping transcript)
- LINC00328 (long independently transcribed non-coding RNA 328)
- LOC100131131
- LOC100996333
- LRCH2 (leucine rich repeats and calponin homology domain containing 2)
- LRRN1 (leucine rich repeat neuronal 1)
- LUM (lumican)
- MAF (MAF bZIP transcription factor)
- MAL2 (mal, T cell differentiation protein 2)
- MBIP (MAP3K12 binding inhibitory protein 1)
- MIR2110 (microRNA 2110)
- MORN2 (MORN repeat containing 2)
- MTO1 (mitochondrial tRNA translation optimization 1)
- MXD1 (MAX dimerization protein 1)
- NEK7 (NIMA related kinase 7)
- NFKBIZ (NFKB inhibitor zeta)
- NOTCH2NLA (notch 2 N-terminal like A)
- NR1D2 (nuclear receptor subfamily 1 group D member 2)
- NR4A3 (nuclear receptor subfamily 4 group A member 3)
- NUPR1 (nuclear protein 1, transcriptional regulator)
- OR7E5P (olfactory receptor family 7 subfamily E member 5 pseudogene)
- PCOLCE (procollagen C-endopeptidase enhancer)
- PDGFC (platelet derived growth factor C)
- PER3 (period circadian regulator 3)
- PGAP1 (post-GPI attachment to proteins inositol deacylase 1)
- PGR (progesterone receptor)
- PIAS3 (protein inhibitor of activated STAT 3)
- PLBD1 (phospholipase B domain containing 1)
- PLEKHA5 (pleckstrin homology domain containing A5)
- PMAIP1 (phorbol-12-myristate-13-acetate-induced protein 1)
- PSTK (phosphoseryl-tRNA kinase)
- PTGS2 (prostaglandin-endoperoxide synthase 2)
- PYGO1 (pygopus family PHD finger 1)
- RAB23 (RAB23, member RAS oncogene family)
- RAB30 (RAB30, member RAS oncogene family)
- RETREG1 (reticulophagy regulator 1)
- ROBO1 (roundabout guidance receptor 1)
- RPL21P44 (ribosomal protein L21 pseudogene 44)
- S100A8 (S100 calcium binding protein A8)
- SCARNA1 (small Cajal body-specific RNA 1)
- SEMA5A (semaphorin 5A)
- SF3B5 (splicing factor 3b subunit 5)
- SGCE (sarcoglycan epsilon)
- SNORA20 (small nucleolar RNA, H/ACA box 20)
- SNORA69 (small nucleolar RNA, H/ACA box 69)
- SNORA70E (small nucleolar RNA, H/ACA box 70E)
- SNORD116-22 (small nucleolar RNA, C/D box 116-22)
- SNORD116-29 (small nucleolar RNA, C/D box 116-29)
- SNORD42A (small nucleolar RNA, C/D box 42A)
- SNORD46 (small nucleolar RNA, C/D box 46)
- SNORD4B (small nucleolar RNA, C/D box 4B)
- SNORD52 (small nucleolar RNA, C/D box 52)
- SNORD57 (small nucleolar RNA, C/D box 57)
- SPATA31G1 (SPATA31 subfamily G member 1)
- SPRR2A (small proline rich protein 2A)
- SYT1 (synaptotagmin 1)
- TGFB2 (transforming growth factor beta 2)
- TIAM2 (TIAM Rac1 associated GEF 2)
- TMPRSS11D (transmembrane serine protease 11D)
- TMSB15A (thymosin beta 15A)
- TNFAIP8 (TNF alpha induced protein 8)
- TTN (titin)
- TXNDC12 (thioredoxin domain containing 12)
- UQCRBP1 (ubiquinol-cytochrome c reductase binding protein pseudogene 1)
- VAMP2 (vesicle associated membrane protein 2)
- VAMP7 (vesicle associated membrane protein 7)
- ZNF18 (zinc finger protein 18)
- ZNF257 (zinc finger protein 257)
- ZNF57 (zinc finger protein 57)

Down-regulated or lower (492):
SNX14, HERC1, ANKRD28, PPT1, HBEGF, SNORA46, AMY1A, PDLIM5, FAM221A, RAP1GDS1, ANKS1A, RASSF2, PRKCH, STX2, HUS1, HHEX, RHEB, RPN2, RPS3, IER3IP1, VAT1, GSKIP, HECW2, GAFA3, CADPS2,
GAS5, FLNB, LIG3, PGM2, RANBP1, PTPRE, CENPU, JOSD1, LGALS1, SNORD15A, MRPS15, TMEM14EP, SLC46A3, SEL1L3, NNMT, NOL11, NAA10, S100A10, ZBTB18, PECAM1, RPL13AP5, EMCN, PLXDC2, WARS1, IVNS1ABP,
TSPAN15, SNORD116-2, ARL6IP1, SLC7A1, CORO1C, HMGN3, LPCAT2, TIE1, SH3BGRL2, MRPL22, FYN, NABP2, PCDHB3, NRN1, TMEM167A, ZDHHC13, CLEC1A, EFTUD2, PRDX1, NIP7, PMPCB, DGKA, ACSL5, PTGES3, ILF2,
MALL, MPZL2, SNORD5, EMP1, CRIPTO, PLSCR1, CD93, RBX1, GLO1, FCHSD2, WDR77, MYCT1, SLC26A2, SNORA40, STXBP1, SELP, MAPK14, NARF, CDC50A, NQO1, EI24, HERC2, RRN3, ARMC8, USP13,
NCAPD3, NMD3, ITGB1BP1, MED17, RP2, SNORD116-14, TGFBR2, RAPGEF5, NLK, ADIPOR1, MMP7, LOC100127886, CD58, COPG1, SNORD75, SERPINE1, SLCO2A1, UBE2T, ABCD3, CPVL, PDSS1, SNORA7B, COPS6, STT3A, SCARNA17,
SLC38A1, HCLS1, OSTC, NME7, RAPH1, LYVE1, SNORA19, ORMDL2, ADAMTS6, INTS2, DPCD, GJA5, FLT1, NUP43, HLA-DRB3, EPAS1, EXOC6, MRC1, MT1X, KCTD20, KIFAP3, SNORD79, GIMAP4, ARF4, LSM6,
TCN2, SLC35A5, VWF, LOC388022, UTP4, FBXO8, S1PR1, SNORD36B, PTPRB, ACOT9, NDUFA9, OVOS2P, SEC61A1, LOC100129449, GIMAP7, ARHGEF6, STARD3NL, DPYSL2, FBXO22, TIMMDC1, TOMM22, ELOVL1, SNORD1A, ASH2L, TUBB,
RNASE1, SCIN, PSMB3, SEC14L1, CCNB1, LMNA, IREB2, CAPZB, SLC5A3, MOP-1, CCT7, TOP2A, GK, TGFBR3, CARD16, CASD1, TMBIM1, NRP2, CRYZ, SEC23A, FOLH1B, GIPC2, INO80C, SNORA23, SELENOW,
ARPC3, MRPL47, GLCE, PLPP5, AHSA2P, GARRE1, IFT46, KITLG, SNORA75, ZNF845, RASGRP3, COL4A2, WDR83OS, TMEM208, LOC100127972, TPD52L1, CLIC1, SRGN, MALT1, RPRD1A, VBP1, SULT1C2, ADGRG6, NANS, RTCB,
PDK1, ANKRA2, ESM1, DCTN2, PIP5K1A, PSMB9, VAMP5, EMG1, ATP5F1A, SFRP4, RASA4, ENTPD1, MMRN1, GRPEL1, IL3RA, TGM2, SNORA16B, PACSIN2, PRPS1, SLC5A4, INSR, MRPL50, RHOA, RFC2, ENG,
GSTP1, LOC100129455, SNORD61, GRB10, SLC30A7, PPP1R11, ATL3, SNORD49B, EPHA4, CSGALNACT1, SPTSSA, SNORD64, SNCA, LINC01560, TSPAN7, CFAP126, SNRNP27, PRRG1, KLHDC2, UBR7, RANBP6, SLC6A6, AMY2B, SFT2D2, NUDT21,
ITIH5, SNORD116-6, NEK10, RUVBL1, TNFRSF10A, PCDHB14, DHPS, VRK1, POGLUT2, EPB41L3, HSD17B7P2, GMFG, TIMM17A, SLC25A13, GINM1, SNORD45B, APLNR, KRAS, ARV1, SLC16A6, CDC123, TEK, SNORD12C, HLA-DRB1, SFMBT2,
SLFN11, PTCHD4, GHITM, ABCB1, CD53, CASP12, LRRC28, PREX1, KATNAL1, MLH1, TMEFF1, RASSF9, SPDYA, NSF, MOSPD2, SNORA56, LOC100130876, MCTP1, INPP5D, SPPL2A, HELLS, EHD4, IFNAR1, ENO1, COPZ1,
TMEM14A, DERL2, C9orf72, GRPEL2, SMAD2, SNORA21, CYYR1, MGAT4A, NDUFA8, MSN, PTDSS1, SNORD116-21, ST6GALNAC3, TMC7, MRPS6, POLR1H, FAM32A, RBM8A, TMTC1, NOX4, BST2, SQLE, BUD23, GAPDH, RYR2,
HLA-DRA, TLL1, LTO1, ANO2, RABL3, SCHIP1, MMP1, CRY1, KCNJ2, EFNA1, SNORD45A, APPBP2, STC1, H4C2, ZNF366, TRAPPC3, TAF2, CEP170, NMT2, CD59, DLGAP5, ADAMTS9, ICAM2, TRMT112, SYNJ1,
CETP, PCDHB10, ATP11A, EMC7, LTBP1, ZMPSTE24, CUTC, FLI1, DAZAP2, GPX8, CC2D2B, PSMA6, ADGRL4, EXOSC2, TIMM22, TMCC3, FGD5, CD9, EOGT, MTFMT, PSMD13, IFI27, SNORD73A, NPNT, SKA2,
PRSS23, LINC00597, LAPTM5, HLA-DMB, BTBD3, ANGPT2, TDRP, NUDCD1, HAPLN1, PLXNA2, TM4SF1, GFPT1, SNORD25, CDK5, INTS4P1, CCDC69, KNSTRN, EDEM3, PGGT1B, HMCN1, NME1-NME2, UBA2, ELMO1, NDUFA2, MTMR6,
PSMB8, STYXL1, LOC285847, CENPW, CAVIN2, PGAM4, SLC7A11, SLC39A14, PCMT1, HERC2P3, POLR1E, DPAGT1, ACTG1, PCDH17, ARL5A, WDR70, SMIM20, SPRY2, TSPAN18, TMEM14C, SNORA16A, SARS1, PSME3, EIF2B2, PARP12,
SPINK5, AASS, PLEKHG1, GET1, IDH3A, SNRNP40, PNP, KDR, MCAM, SNORD117, ST8SIA4, SNORA36A, CDH5, ROBO4, H2AC8, TSN, BPNT1, PEAK1, C2CD2, ACVR2A, SNTB2, TM4SF18, DOCK9, BCKDHB, TMEM67,
ITGA5, OCLN, H2AZ1, COL4A1, MINDY3, BUB3, MT1E, ADGRF3, AQP1, SLC35B1, SNORD53, TAF12, EDN1, MCCC1, CPE, SNORD1C, C14orf119

Study: GSE48301
